SDAD1
Homo sapiens, Harmonizome dataset CM4AI KOLF21J CRISPRi Gene Perturbation Atlas

SDA1 domain containing 1.  (NCBI Entrez Gene Database, 55153)

Set type: gene perturbation
Association: gene-gene perturbation associations by differential expression of gene A following perturbation of gene B
Measurement: gene expression by RNA-seq

Increased expression (292):
PTGDR, ADGRD2, C2orf72, FUT1, BTNL9, GTF2IRD2B, TF, VSTM1, CDHR2, CFAP221, GNB3, PIWIL4, DNAH5, STAC2, REPS2, GSTM4, SCN11A, SAMD14, NTRK3, CBARP, PATL2, KICS2, HLA-DRB1, SERTM1, LIF,
SLC17A9, PCDHGB6, LGI2, FHIP2B, DNAAF11, INSL3, SMC5, DDX47, SPDYE6, IGFL2, OR2A5, CRB3, THAP10, OGDHL, C19orf73, SLC12A5, ABCC9, OVGP1, ZACN, C7orf25, ARHGDIG, WDR83, SCGN, ARHGDIB, SLC26A3,
NPPC, TTC21A, PKP1, HCST, NALCN, C2orf80, RPUSD1, CD164L2, GLIS1, CRIP2, LRRIQ4, NAPA, NPIPA7, HYPK, MMP28, PTGFR, C11orf87, HCRTR2, ACVR1C, IRAK2, UNC13D, TRPC3, KCNJ2, PAX3, CD300A,
LBP, FAM86B2, TNFSF10, TNFSF13, TGFB3, CHD8, SPMIP9, TNNC1, BNC1, ACER1, MTF1, MLN, SLC2A2, ASB5, ARMC5, TSPAN8, IMPG2, BST1, ABHD14B, VSIG1, CADM3, CAPN9, APP-DT, TMT1B, H3C14,
CLTRN, DEUP1, ETFBKMT, TAMALIN, HJV, SPACA9, CATSPERT, STING1, PDE4A, HPSE, HSH2D, GPSM3, GOLGA6L4, FPGT, CRLF2, BIK, PANX2, TUBA3D, C1orf87, PTPRN, PCDHA9, PCDHA7, PCDHA3, RNASE4, TM6SF1,
ICOSLG, CD79A, CNTN3, UGT2A1, ASIC1, IL1R1, PPM1M, ARMS2, C1QTNF1, SEMA3G, SCIMP, TLR5, ACP2, CXCL14, SUMO4, ATP13A5, USP31, PAG1, PCDHGB4, CCDC159, SPEF2, TUBA8, CST6, ITGA10, HSD17B13,
SV2B, DPRX, MAP6, SPATA32, ELN, USP35, FITM2, USP6NL, SLITRK3, GDPD2, EPX, SHOX, CYP2B6, ACSM3, MORN5, ARL11, AMN, ANKRD65, SVOP, KLK13, CAGE1, LIMCH1, APBB1IP, SHISA4, KLK15,
ALOXE3, RUMY3, PCDH12, TGFB1I1, PCBP4, TEX12, TNNI3K, TADA1, GET4, NOX3, IL21R, KIF21A, TMEM61, ARFRP1, OLFML1, MDGA1, F2RL3, SLC47A1, CD53, EMILIN3, CISH, CPOX, CCDC83, RRM2B, SMCO2,
OR4D1, NRSN1, PCSK2, SETBP1, MAFB, C2orf81, NEUROD4, CPN1, PLAC8L1, LEP, ADAM10, ITGA5, ATG4A, SP8, MYL7, MAS1, ITIH2, PNLDC1, ARID5A, GOLGA8H, TAP1, FUBP1, SELENBP1, ASCL2, C11orf42,
CHP2, METTL2A, AGBL1, MFNG, SLC28A1, PLCD4, KCNH1, GRAPL, PTCRA, BCAS1, EPN3, TGM4, SLX1A, HEPN1, ADGRL4, GPR179, C17orf78, AHSG, RBP4, AHSP, MAGEL2, KCTD4, POU5F2, USP33, CAD,
PIGU, ZNF134, TCEA1, VCP, PDCD10, SNRPA, ZFYVE28, VEGFB, POU2F2, TBC1D16, ZNF852, CCZ1B, THOP1, FGF2, RPS6KA1, RCOR3, DGKB, PALB2, ZSCAN30, POLR1G, NLGN1, EIF5, SMARCAD1, WIPF3, MTMR2,
MAK16, KLC1, SNX10, PJVK, VGF, CCDC39, MNMIP1, ZNF90, SCRIB, PSMD3, UFC1, RAB11FIP2, GOLGA4, CCDC88C, KMT2C, ATF6, XPO4

Decreased expression (127):
- ENTPD6 (ectonucleoside triphosphate diphosphohydrolase 6)
- PKHD1 (PKHD1 ciliary IPT domain containing fibrocystin/polyductin)
- DBNDD2 (dysbindin domain containing 2)
- RFXANK (regulatory factor X associated ankyrin containing protein)
- DACH1 (dachshund family transcription factor 1)
- DLC1 (DLC1 Rho GTPase activating protein)
- CACNA1H (calcium voltage-gated channel subunit alpha1 H)
- FAM131B (family with sequence similarity 131 member B)
- OPRD1 (opioid receptor delta 1)
- GRAMD1C (GRAM domain containing 1C)
- TRO (trophinin)
- MATCAP1 (microtubule associated tyrosine carboxypeptidase 1)
- TMEM169 (transmembrane protein 169)
- TOMM22 (translocase of outer mitochondrial membrane 22)
- THYN1 (thymocyte nuclear protein 1)
- LGMN (legumain)
- PRICKLE3 (prickle planar cell polarity protein 3)
- ZNF518B (zinc finger protein 518B)
- GSTM3 (glutathione S-transferase mu 3)
- PER2 (period circadian regulator 2)
- CCDC60 (coiled-coil domain containing 60)
- TINAGL1 (tubulointerstitial nephritis antigen like 1)
- BAK1 (BCL2 antagonist/killer 1)
- KBTBD6 (kelch repeat and BTB domain containing 6)
- VAMP1 (vesicle associated membrane protein 1)
- CEP19 (centrosomal protein 19)
- FBXO4 (F-box protein 4)
- TCL1B (TCL1 family AKT coactivator B)
- ZNF45 (zinc finger protein 45)
- CHGB (chromogranin B)
- ASB18 (ankyrin repeat and SOCS box containing 18)
- CC2D2B (coiled-coil and C2 domain containing 2B)
- SIRT2 (sirtuin 2)
- KCNMB3 (potassium calcium-activated channel subfamily M regulatory beta subunit 3)
- LCLAT1 (lysocardiolipin acyltransferase 1)
- ADAMTS2 (ADAM metallopeptidase with thrombospondin type 1 motif 2)
- NOMO1 (NODAL modulator 1)
- CFAP100 (cilia and flagella associated protein 100)
- DUSP5 (dual specificity phosphatase 5)
- LAT (linker for activation of T cells)
- DOP1A (DOP1 leucine zipper like protein A)
- SLC66A3 (solute carrier family 66 member 3)
- H3C7 (H3 clustered histone 7)
- MARCHF4 (membrane associated ring-CH-type finger 4)
- FNDC10 (fibronectin type III domain containing 10)
- L3MBTL2 (L3MBTL histone methyl-lysine binding protein 2)
- F3 (coagulation factor III, tissue factor)
- TRMT13 (tRNA methyltransferase 13)
- FGD3 (FYVE, RhoGEF and PH domain containing 3)
- KBTBD11 (kelch repeat and BTB domain containing 11)
- DDX49 (DEAD-box helicase 49)
- ACHE (acetylcholinesterase (Yt blood group))
- ZFP28 (ZFP28 zinc finger protein)
- IRF1 (interferon regulatory factor 1)
- CTU1 (cytosolic thiouridylase subunit 1)
- FAM171A2 (family with sequence similarity 171 member A2)
- NPIPB11 (nuclear pore complex interacting protein family member B11)
- SPMIP4 (sperm microtubule inner protein 4)
- FBXW9 (F-box and WD repeat domain containing 9)
- ALOX12B (arachidonate 12-lipoxygenase, 12R type)
- KRT7 (keratin 7)
- UBE2D4 (ubiquitin conjugating enzyme E2 D4)
- ZHX1 (zinc fingers and homeoboxes 1)
- ZP3 (zona pellucida glycoprotein 3)
- NDUFA11 (NADH:ubiquinone oxidoreductase subunit A11)
- MAP10 (microtubule associated protein 10)
- RGN (regucalcin)
- MMP2 (matrix metallopeptidase 2)
- LDLRAD4 (low density lipoprotein receptor class A domain containing 4)
- CARD11 (caspase recruitment domain family member 11)
- EFCAB7 (EF-hand calcium binding domain 7)
- TAC1 (tachykinin precursor 1)
- AOC2 (amine oxidase copper containing 2)
- SLC25A35 (solute carrier family 25 member 35)
- SCD5 (stearoyl-CoA desaturase 5)
- WDR91 (WD repeat domain 91)
- NEIL3 (nei like DNA glycosylase 3)
- HERC3 (HECT and RLD domain containing E3 ubiquitin protein ligase 3)
- MAPK13 (mitogen-activated protein kinase 13)
- PEBP4 (phosphatidylethanolamine binding protein 4)
- CDH12 (cadherin 12)
- SH2D4B (SH2 domain containing 4B)
- NOS1 (nitric oxide synthase 1)
- MOGAT1 (monoacylglycerol O-acyltransferase 1)
- GPRASP2 (G protein-coupled receptor associated sorting protein 2)
- DBP (D-box binding PAR bZIP transcription factor)
- DNAH11 (dynein axonemal heavy chain 11)
- FAT4 (FAT atypical cadherin 4)
- MAP3K9 (mitogen-activated protein kinase kinase kinase 9)
- RAMP1 (receptor activity modifying protein 1)
- CHD5 (chromodomain helicase DNA binding protein 5)
- ADH5 (alcohol dehydrogenase 5 (class III), chi polypeptide)
- STOML2 (stomatin like 2)
- GNAZ (G protein subunit alpha z)
- SMC1B (structural maintenance of chromosomes 1B)
- HELZ2 (helicase with zinc finger 2)
- MAP4K1 (mitogen-activated protein kinase kinase kinase kinase 1)
- EVI5L (ecotropic viral integration site 5 like)
- AKAP8L (A-kinase anchoring protein 8 like)
- SLC19A3 (solute carrier family 19 member 3)
- NAGLU (N-acetyl-alpha-glucosaminidase)
- VPS39 (VPS39 subunit of HOPS complex)
- CALB1 (calbindin 1)
- ZNF236 (zinc finger protein 236)
- HLCS (holocarboxylase synthetase)
- SH3BGRL (SH3 domain binding glutamate rich protein like)
- HSPA12A (heat shock protein family A (Hsp70) member 12A)
- PYY (peptide YY)
- FAABTP (fatty acid amide binding transmembrane protein)
- HEG1 (heart development protein with EGF like domains 1)
- ALDH16A1 (aldehyde dehydrogenase 16 family member A1)
- TOR3A (torsin family 3 member A)
- HPS4 (HPS4 biogenesis of lysosomal organelles complex 3 subunit 2)
- PATL1 (PAT1 homolog 1, processing body mRNA decay factor)
- ZNF805 (zinc finger protein 805)
- SLC8B1 (solute carrier family 8 member B1)
- MICAL2 (microtubule associated monooxygenase, calponin and LIM domain containing 2)
- RAD21 (RAD21 cohesin complex component)
- POLG2 (DNA polymerase gamma 2, accessory subunit)
- TIGD7 (tigger transposable element derived 7)
- ZNF414 (zinc finger protein 414)
- RPAP3 (RNA polymerase II associated protein 3)
- MSN (moesin)
- CRTC3 (CREB regulated transcription coactivator 3)
- PLAGL2 (PLAG1 like zinc finger 2)
- PRR36 (proline rich 36)
- ZIC5 (Zic family zinc finger 5)
